Organism: Homo sapiens
Source: Harmonizome dataset LINCS L1000 CMAP CRISPR Knockout Consensus Signatures
Set type: gene perturbation
Association: gene-gene associations by differential expression of gene A following perturbation of gene B
Measurement: gene expression by L1000 assay

Increased expression (250):
BEX1, TM4SF1, A2M, FABP4, NTRK2, MGP, SLC39A6, SFRP1, SNAP25, CRABP2, XPO7, VCL, NOVA1, PIP, VTCN1, ASPH, ADGRL2, CTSZ, GNAS, AZGP1, CHD7, SETBP1, ARL4A, SPARCL1, GRIA2,
TNC, RGS5, ZMIZ1, SOX9, CX3CL1, ARID1A, SLC6A14, RASA4, COL15A1, ALDH1A2, PROM1, IRAK1, KCTD14, CCN2, VWF, XYLT1, GAA, SEC14L1, CADPS2, TLK2, CRYBG1, RERE, GABRP, PBX3, SPEN,
PFN2, NAMPT, KRT7, TNFRSF21, UBR5, FRY, TTC39A, NES, EFHD1, PCP4, CHRDL1, GPX3, APOD, NFIB, ACSL1, YWHAH, POSTN, PRUNE1, TRPS1, TBC1D1, NETO2, APLP2, TENT5A, TBC1D16, SELENOP,
KRT14, CXADR, ACTA2, ENTREP1, AHCYL1, GPC3, TIMP3, RAB25, PSME4, PALLD, CFD, APOLD1, TRIM29, ZNF589, RNF38, FAM110B, PMP22, S100A7, G0S2, TRIM44, DLD, JAK1, LPP, ADCY1, PALMD,
GOLGA8A, TGFBR3, CHD9, ZFP36L2, HIPK1, TACSTD2, KIF14, GATA3, ELAPOR1, TAOK3, LMO3, MACF1, RGCC, PNMA8A, CCNA2, PLK2, PHLDA1, GCLC, CXCL14, DUSP5, SPRED2, DNMBP, CPE, MGLL, CHGB,
TCN1, THAP11, GNAQ, NCOR2, LOXL1, STC1, MYH11, EMP1, DLG5, FLNA, CEACAM1, AGRN, CEP15, EPB41L4B, ANP32A, CD93, YWHAZ, SGCG, CHI3L2, CREB3L2, SASH1, SCD, SERPINB4, LTA4H, AKR1B10,
NFASC, SYNM, SNX1, ACTG2, TIE1, INSR, KDR, MLEC, PDE8B, RHOBTB3, PNMA1, SPRY1, CDKN2A, SOWAHC, CPB1, USP3, DHRS2, YES1, ARFGEF2, RTN1, ADGRF5, FLT1, PLPP3, KDM3B, MECP2,
ADGRG1, CITED1, SMAD3, NACC2, MXRA5, GATM, COL6A2, FGR, SGPL1, IRS1, DVL3, KRT23, DIXDC1, ANKRD17, SUMO3, LMOD1, RBBP8, TSPYL4, FAM3C, KIF13B, EIF4G3, FAM107A, ATP6V0E2, MYH9, RARRES1,
EML4, ARHGEF3, RPL39L, MED13, MBD2, KIF1B, MYO5C, DDX3X, NFATC3, COL6A1, ERBB4, CRTC3, KRT1, NID1, SPATS2L, PRKDC, KRT19, PLEKHB1, RSF1, RTN3, GPD1L, CDS1, ZNF185, RAPGEF2, CXCL1,
OLFM4, DHRS11, TNS1, PLTP, RTN4, SALL2, ASAP1, HSPA1A, RHOB, HNRNPA0, OGT, FBP1, ACP6, PAK1, GNE, RNF128, INHBB, CLPX, ANGPTL2, ETV1, GOLGA8H, PTBP2, B4GALT6, TIMP4, ARHGAP17

Decreased expression (250):
PCNA, IL7R, SERPINE2, DNAJA3, CD52, IGFBP2, CHP1, CXCL13, CCL20, MB, ABCC4, TTN, CA2, NVL, MYL1, ERGIC2, APOBEC3G, GPX1, CKM, DNM1L, CNPY3, WNT5A, NNMT, BPHL, TNNC1,
ASS1, ENO3, OPTN, SLN, DAPK1, TNNT1, GREM1, IKZF1, KLHL41, MSLN, MYL2, EVI2A, PTGES, SCGB2A1, IFI6, TNNI2, DAXX, MYL11, GMPR, SLC38A2, LUM, CLC, TNNC2, GOLT1B, NSFL1C,
RGS1, CCL5, PDE4DIP, POPDC3, LDB3, SNAI2, VCAM1, TNNI1, LTB, ADIRF, CSRP3, SMPX, IFITM1, PRKCQ, UQCR11, FOLR1, ACTA1, ATP2A1, GINS1, MMP9, PSMA6, LOX, FGFR3, SDC4, MYBPC2,
EPHX1, SAT1, LYRM4, PCK1, RPP40, RETREG1, MYH2, SAR1B, BANK1, MAF, TNFSF4, BMP2, ADH1C, S100P, RESF1, JCHAIN, MYOZ2, AMPD1, MPHOSPH8, PLK1, NHS, AK1, KLRB1, MYOT, FOXO1,
NBL1, CLIC5, ACOT9, NXT1, GCAT, UGT2B17, SERF2, SAMSN1, EMP3, DCN, ABCA8, ACTN2, JUP, MN1, CEMIP, PRG2, NDUFB7, GPR137B, CLEC7A, LBH, ERBIN, HAT1, FSCN1, UXT, BAD,
SLC39A8, ADH5, UGT2B4, GUCY2C, ISYNA1, POU2AF1, H2BC5, BANF1, EIF5A, CR2, GPX4, FADS3, PKP2, IL32, CAPN3, PPP1R13B, OAZ1, FTH1, GATA6, PACSIN3, MGMT, MICAL2, HBD, BABAM1, THBS2,
CARS2, CIAO3, CFH, SNRPG, SLPI, LPAR6, NPL, NDUFB11, BDH2, CST7, GZMK, GCH1, DNTT, COPE, CD69, ZGPAT, TSPAN8, H1-2, DKK3, ITM2C, CKS2, BID, MZB1, NAT1, FLRT2,
PSMB10, GSTO1, GYPC, AUTS2, CYBRD1, RFC2, ZCCHC10, MNAT1, CSTA, CLEC2B, ORC1, NUSAP1, SNCA, DEFA4, SNRPB, TIA1, HSPB3, DSE, HSPB1, IL1R1, TIMP1, SLFN12, LST1, DDIT4, RYR1,
NUTF2, MEA1, SDS, SULF1, TMEM50B, CNIH4, PRDX4, SNAP23, TDO2, ETNK1, SNHG32, PYGM, BIRC3, ACOT13, TNNT3, ATP6V0B, ERGIC3, H1-4, RFTN1, NPC2, MUC5B, ATP5ME, FAS, CCDC92, TECR,
C9, DHRS7B, DYNLL1, CYCS, NQO1, CDK2AP2, MT1M, XAF1, TDP2, TPD52L1, PSMB9, TMEM14B, SDF2L1, TMEM230, DGKA, MRPL57, PPIE, AMIGO2, ARG1, HSPB7, UGT2B15, EAF2, UROS, ARHGAP15, TOB1

Gene list: CYP4F2
cytochrome P450, family 4, subfamily F, polypeptide 2. This gene encodes a member of the cytochrome P450 superfamily of enzymes. The cytochrome P450 proteins are monooxygenases which catalyze many reactions involved in drug metabolism and synthesis of cholesterol, steroids and other lipids. This protein localizes to the endoplasmic reticulum. The enzyme starts the process of inactivating and degrading leukotriene B4, a potent mediator of inflammation. This gene is part of a cluster of cytochrome P450 genes on chromosome 19. Another member of this family, CYP4F11, is approximately 16 kb away. [provided by RefSeq, Jul 2008] (NCBI Entrez Gene Database, 8529)
Link: https://ncbi.nlm.nih.gov/gene/8529
